Organism: Homo sapiens
Source: KnockTF
Method: differential expression after knockdown or knockout of a transcription factor or cofactor; direction is not given

Most changed genes, in the source's order (500):
LY75-CD302, FAM156B, GAGE12F, TBC1D3C, GAGE12D, GAGE12C, GAGE12G, SNORA17A, MIR922, MIA, CT45A5, SNORA17B, MIR1182, GAGE7, LILRB3, GAGE12I, GAGE4, ANKRD20A3P, RGPD1, INMT-MINDY4, AS3MT, CT45A2, CT45A1, TRIM73, ATP5MF-PTCD1,
GAGE2D, GSTT2, UGT2A1, GAGE5, H2AB1, PRSS2, BEST1, LOC645752, B3GNT6, MAGEA5P, GDF15, GALP, PAPPA2, SUMO4, NIBAN1, ANGPTL4, GAGE13, PRSS1, LCAT, GCOM1, PRSS3, CXCL10, PAPLN, OR51E2, HSPA7,
MYOD1, JPH2, SCARNA13, HBA2, ANXA1, INHBE, TRIM38, SGCG, GAGE6, SMAD6, MOV10L1, HSPA6, FAT2, BCL3, PCDHA5, FGF21, MKX, AHNAK2, IGLL5, HBA1, SMN2, GLI1, RHOXF2B, TTC22, KRTAP5-2,
TNFSF10, SDR9C7, CYP2C18, FAP, CNMD, SLC2A4, MFAP4, ECEL1, PCP4L1, CGB2, LMOD1, CCL20, PLEKHF1, SYTL5, MPZL2, REG3G, ARHGAP9, PITX3, ATF5, COX8C, CBLN4, ATP8B3, MIR3605, LRRC52, ZACN,
DUSP9, PPAN-P2RY11, KDR, KLHDC7B, PRG2, CARNS1, NAP1L3, SLC6A9, HRK, ISM1, JCHAIN, NLRP11, CER1, SLC22A4, CPA2, H2AC7, PASD1, LINC02875, COL24A1, MMP10, SNX31, LRRTM4, PRR5-ARHGAP8, IL17C, COL9A1,
ARG1, BHLHE40, TRIB3, ZNF69, PXT1, BST2, TOGARAM2, SOD3, CCN5, OC90, QPCT, PTTG3P, NIBAN3, BARHL1, TM4SF18, FLRT3, BLK, MAGEE1, MYCBPAP, ABI3BP, MRPL42P5, NUPR1, MGC12916, UNC5B, PRR18,
MT3, UPK2, TBC1D28, CD248, IFIT1, MYBPC1, VN1R1, SLC6A5, SHISA9, SERPINF2, FCGR2A, GNRHR, CRACR2A, BHLHA15, IL1R1, CFAP144P1, PADI3, SPDYE3, ABCC6, LOC100272216, OAS1, DIPK1C, GCNT3, AKR1C1, ALDOC,
AKR1C2, ATOH1, KIAA0408, GAL3ST1, DMGDH, NHERF4, MOGAT1, APOBEC3F, ARHGAP30, EID3, ALX1, MIR641, LOC100132215, PALM2AKAP2, TNNI1, RXRA, GAGE12E, DEUP1, OLFM4, CABP1, ANKRD53, VSX2, C10orf67, MAGEA8, MAT1A,
GLYAT, CD164L2, EIF4E1B, ASS1, ADGRF5, NTNG1, MIR658, LOC152225, ZNF233, STAC2, METRN, FBLN2, PTPRVP, GEM, SACK1A, HIF3A, ADAMTS18, MAGEL2, GIMAP8, ISG15, HCRT, AKR1C3, CD82, ATP6V0A4, GOLGA8F,
GGNBP1, ARL11, ICOSLG, DSC1, GJA1, ITGB6, KRT6A, LINC01512, ARHGAP36, TNFSF12-TNFSF13, LMX1A, FBXO40, GASK1A, PATL2, TMPRSS15, TYRO3P, UPP2, RAC2, CPNE9, OR1Q1, CDC42EP1, CALHM1, EHF, MAL, SLC12A4,
TMEM105, RTN4RL1, CLU, PCDH18, C10orf105, DKK1, HES5, ADAMTS7, WNT10A, ACP3, FER1L4, PCDHGC5, TNC, KCNJ1, TACR1, UBL4B, KLK3, ARSI, PRSS55, PCK1, PSD2, CYP2C19, MMP8, GJA3, OSGIN1,
C11orf96, STON1-GTF2A1L, ADM2, NTNG2, MFSD2B, CDKN1C, TYRP1, HAPLN1, CFI, H3C4, TBC1D26, TSSK4, ASTL, GADD45B, ERN1, RFPL1, SAMSN1, TPH2, KIF12, MPV17L, CGB3, ITGA11, RNF133, SH3TC1, NEDD9,
PTGDS, TPRG1, SCN4A, TNFRSF18, KIAA1217, TXNIP, HES7, CPXM2, CYP26B1, POSTN, AKR1C4, DIO1, IL7R, GSDMD, SNTB1, RRAS, ACTRT1, LANCL3, CACNA1S, SLC7A5, YPEL4, PLEK, NDRG1, EGF, SSX4,
PCDH9, LCNL1, COL1A1, ZCCHC24, NMUR2, FAIM2, MYADM, TEX101, SLC1A5, UBE2L6, FAT3, PLGLB1, LDHD, SLC7A5P2, ATP5MGL, GTSF1, TCP11, RAB19, ASCL2, MAP3K8, LRRC32, ANKRD37, WIPI1, PPM1J, SYT12,
GUCY2F, WFDC1, CIROZ, EDN2, DOC2B, ALPP, LAPTM5, SERPINA3, MGC16275, EREG, HES2, ITPRID1, CALML6, CHRNA9, RGS9BP, TTBK1, NPB, PCDHGB6, PPFIA4, SLC7A3, LYZ, HAS2-AS1, FOXD4, HSD3B2, PPDPFL,
ITM2A, TRPV6, PHLDA2, KRT5, SEC14L5, CD247, SLC10A5, POU2AF1, VILL, DNM1P41, MRO, EMX2OS, VIM, KLK4, GPR37L1, LOC389332, EPHX3, IFI44, H2BC8, PIK3CD, ACTL8, SIGLEC1, GBGT1, CNTN6, LMOD2,
ADRB1, TNNT2, AMN, NPHP3, GRP, LRRC2, RFPL1S, INSYN2B, HBZ, EXTL1, LAMC3, SNORD15A, KCNJ10, LHB, NKD1, CXCL3, ITGB7, SLC22A17, NCF1B, ATP10B, SPMIP5, PGBD3, REEP6, AZIN2, LOC100127888,
MYBPC3, WNT1, SNORD83B, MIR671, SPACDR, CACNA1I, ARPIN-AP3S2, CYRIA, ANGPTL2, NCF1, GPR6, DTX4, HK3, TUBA3D, PCK2, LRP2, POM121L2, RUFY4, CACNG1, PYY, SNORD16, CDH9, F7, SULT1E1, ADAM2,
TNS4, HS3ST3B1, CRHR2, COL6A1, INSL4, LOC641746, SEMA7A, FOXD4L1, SESN2, MIOX, NCF1C, ZSCAN1, ADM, LINC01465, TLR4, OAS2, GPR61, USH2A, LOC440896, TENT5C, BCAT1, SLCO2B1, ADH1C, PLGLA, NR4A3,
FOXB1, BHLHE41, ACTN3, KCNN3, CASR, PDCD1, VMO1, SLC22A3, RTP1, PRODH, MAEL, TMEM40, NQO2, MEG3, PLA2G4F, VGLL2, PIWIL2, ZNF436-AS1, LINC02389, ROBO3, KRTAP5-3, GIPR, PLXNA4, SLC16A6, HHLA2

Perturbed factor: KDM5A (DataSet_03_392)
